Organism: Homo sapiens
Source: DSigDB
Evidence: expression signature from Connectivity Map microarrays

Up in MCF7 cells (2):
- CYP1B1 (cytochrome P450 family 1 subfamily B member 1)
- CYP1A1 (cytochrome P450 family 1 subfamily A member 1)

Compound: NU-1025
